Organism: Homo sapiens
Source: Enrichr library RNAseq Automatic GEO Signatures Human
Set type: genes differentially expressed between conditions of a GEO RNA-seq study

Up-regulated or higher (250):
MTERF3, AQP11, NELL2, BACC1, LPIN3, CEP135, GADD45GIP1, KDM2A, MYO1A, SMPD2, MRPL4, FEM1A, GPR137, CD82, RP11-480I12.9, ZC3H12A, CHMP7, TRAF3, MYO3B, DHRS3, BIRC3, CTB-75G16.1, MS4A4E, CARD17P, JAGN1,
CXorf65, MEX3D, GNAZ, GTF2H1, SNX20, NFKBIE, TUBB1, PGD, ZNF57, ZNF787, H2AX, TUBB6, PLXNA2, GPR25, BMAL2, CD7, LMAN2L, ALDH9A1, TMEM147, ZBTB21, SPA17, PIR, ASMTL, POLR2J, DNPH1,
TMEM203, PEF1, KLHL5, PAQR8, TYMP, SLC25A1P5, YARS1, ZBTB24, SQSTM1, POPDC1, LRWD1, ABCF1, EIF5A, IMP3, CYC1, CD74, BBS5, TICAM1, CFAP107, B4GALT5, PATE4, MAP1LC3A, RNASEK, IL2RG, CYB5A,
CCL22, OAF, DENND2B, RP11-561B11.2, ST8SIA1, CLXN, ABCC1, CITED4, PLXNA1, GOLGA8IP, LINC02694, NFKB2, SYT3, ANKRD27, WNT10A, APOL3, HELZ2, TIMELESS, BICRA, RELB, NXT1, NFKBIA, CTU2, IDO1, TESK1,
TASL, AC006011.4, RP11-61N20.3, TTC7A, ACOT13, IFNA20P, RAB43, NPIPA7, CTNNBL1, FBRS, SH3GL1P1, SMIM1, ESPL1, TAF4B, YBX1P1, FBF1, IL12A, DNAH11, DPY19L1P1, DOHH, CH17-258A22.4, AC009245.3, NCOR2, NOP10, BTG2,
PLEKHH1, NUTM2A, DGAT2, SLC45A1, CD274, EPOP, HSPBP1, TMTC2, RNASE10, JUND, RPL23AP53, HNRNPA1P21, RP1-217P22.2, ZNF865, PSMD9, PSMB5, MED16, C11orf68, WDR18, TAF1B, RRAS, TBCD, MAP3K14, TNFRSF25, FBXL6,
IER5, TFE3, LAD1, RP11-96O20.4, TMEM139, C21orf140, NME1-NME2, NCCRP1, PARP12, TNIP1, IRF2, RFNG, LAMP3, CCR8, MARCHF3, HLA-A, LTA, MEF2B, CELF6, IL27RA, SDC4, SLCO5A1, PIM3, CDC26, GPS1,
TMEM205, SGK1, PSMC4, TBCC, TESPA1, RPS2P48, SLC35F2, SOX15, GPRIN1, SCLY, KBTBD11-OT1, CMB9-22P13.1, ZFR2, EPB41L2, AP000275.65, RP11-314A20.1, DNAAF5, TRRAP, GK, POU2F2, ORAI2, APOE, KRTCAP2, OVCA2, SCAMP3,
TAMALIN, L1CAM, MPDU1, PDCD1LG2, SREBF1, PSMG3, SLC25A43, PLGLB2, PPRC1, GTSF1L, FAM234A, TGIF2, TGFB1I1, PSD, KLC2, MPV17L2, SEMA6A, TBPL2, IFRD1, SNAPC2, PLA2G4C, NFKBIB, GNA11, ATAD3A, PEX11A,
LTB, FCGBP, MAL, SYT15, OAS3, WHAMM, PRCP, HMGB1P8, WHAMMP3, AP003068.18, SLC25A39, STARD10, IHO1, STOML2, CD83, H2AC18, CATSPERH, CTD-2302E22.5, PRMT1, TRAF2, GPX4, RP11-29H23.5, FAR2P1, MIEN1, HLA-F

Down-regulated or lower (250):
AC006116.27, AC008810.1, AC068533.7, AC129492.1, ACP7, ADPRM, AL078584.1, AL135745.1, AMD1P4, ANKRD18A, ANKRD20A4P, ANKRD36C, ANKRD45, APC2, APOBR, ARHGAP11A, ARL2-SNX15, ASAH2, ASCL5, ASPM, ATG7, ATRN, ATXN7, ATXN7L1, BAZ2B,
BEST1, BIVM-ERCC5, BRSK2, BTBD7P1, BUB1, C17orf58, C3AR1, CCDC15, CCNYL2, CDNF, CEP164P1, CH17-431G21.1, CHD9, CHST6, CIRBP, CLTRN, COL6A4P2, COL7A1, CORO1B, CRACR2A, CSF1R, CST3, CTAGE6, CTD-2192J16.22, CTD-2207O23.3,
CYP21A1P, CYSLTR2, DAB2, DEPDC5, DHRS12, DISP3, DPY19L2P1, EEF1A1P11, EEF1A1P30, EEF1A1P8, EFCAB11, EIF2S2P4, EIF4BP6, ENO1P4, EPS8L1, ETV2, FABP5P7, FAM111A, FAM184A, FAM20C, FANCM, FARP1, FBXL4, FFAR2, FGFBP3,
FGFR2, FGFRL1, FOXJ2, FPGT-TNNI3K, GLUD1P3, GOLGA2P5, GPA33, GPATCH8, GPC1, GPD1, GPR135, GPR19, GPR75-ASB3, GSTZ1, HAVCR2, HGSNAT, HLA-DMB, HMGN5, HNRNPA1P8, HPDL, HPS3, HRG, IBA57, IFI44, IFTAP,
IGLV5-52, INO80B, INO80E, IRAG2, IRF8, ISY1-RAB43, JMJD1C, KCNAB2, KCNJ10, KCNJ5-AS1, KDM5A, KIF20B, KIF24, KLF3, KLF7, KLF9, KLHL31, KRT8P46, LEPROT, LITAF, LNP1, LOXL1, LRRC19, LRRC49, LSM14B,
LTB4R, MACC1, MADD, MC1R, MCM7, MDC1, MFAP3, MGAT5, MRPS31P4, MT-ATP8, MT1E, MTIF2, MTRR, MUSTN1, MYO5C, NDUFC1, NEK6, NHLRC4, NIT2, NOAZFP, NOTCH2NLA, NPDC1, NPHP3-ACAD11, NRM, NT5C2,
NUDT16, OPA1, PCNX2, PCYT1A, PDE11A, PDZD2, PEX2, PIGZ, PKD1L1, PLCD1, POLG2, POM121L9P, POU5F2, PPEF2, PPIL4, PPP1R14BP3, PPT2-EGFL8, PRR11, R3HCC1L, RAB11FIP4, RAB38, RASL10B, RBIS, RGS5, RMI2,
RP11-1023L17.1, RP11-234B24.6, RP11-309L24.4, RP11-310N16.1, RP11-346I3.2, RP11-360D2.2, RP11-496H1.1, RP11-505K9.4, RP11-51F16.8, RP11-553P9.1, RP11-603J24.9, RP11-665C16.9, RP11-767N6.2, RP13-346H10.2, RP13-608F4.5, RP1L1, RP4-800G7.2, RPAP3, RPL6P27, S100A9, SAMM50, SCCPDH, SERPINA10, SERPINB8, SHISAL2A,
SKOR1, SLC13A3, SLC25A13, SLC26A2, SMPD3, SNTB1, SPIN3, SPON2, SRP54-AS1, STIL, STIMATE, STRN3, SV2C, SVIL, TATDN2P2, TCAF2P1, TEF, TEKTIP1, TEX35, TGFBI, THSD1, TINCR, TMEM108, TMEM198B, TPRXL,
TPX2, TRIM17, TRIM41, TRIM7, TRMT9B, TSPAN18, TTC12, TTC21A, TTC36, TUT1, UBE2F-SCLY, UBE2FP3, UQCRFS1P1, USP51, UTRN, VPS13B, VWA8, WDFY2, WEE2, XCR1, ZBTB47, ZDHHC11B, ZDHHC8BP, ZNF417, ZNF621

Gene set: Activity-Guided Map Electrophile-Cysteine Interactions GSE137756 6
Study: GSE137756
